# BC-56-CP81_10uM (part 2 of 2)

Organism: Homo sapiens
Source: Harmonizome dataset NIBR DRUG-seq U2OS MoA Box Gene Expression Profiles
Set type: drug perturbation
Association: gene-drug perturbation associations by differential expression of gene following drug perturbation
Measurement: gene expression by RNA-seq

Dose=10uM, Adefovir Dipivoxil (Novartis, 60871)

Decreased expression, continued:
CSNK2A2 PSMC2 SUPT20H TMSB15B UBE3C ITGAE CRTC3 PCCB SPTLC1 CRY2 NR2C2 CCT8 YPEL1 ATP6V0E1 MAGEF1 CTNNA1 BANF1 BUB3 TAF8 RABGAP1 SERPINH1 RMND5A HEG1 SYCP2 UHMK1
CHKA ARPC2 APH1B DGUOK ZNF689 CCDC97 KLHL25 MSRB3 NDUFAF6 ERLIN1 NDUFA5 LRRC58 SEPTIN8 SHFL CNIH4 PCBD2 SELENOS CBX4 TM9SF3 DDX55 STK17B MSANTD3 FAM3C LSM3 UTP6
UPF2 MTCH1 MESD RAP2A TBC1D24 NUSAP1 DCAF16 ALG14 SIAH1 STAT5B CLDN4 CCZ1B BUB1 ZFYVE21 PERP ARL8B SLC2A8 DTD2 ZNF747 COMMD6 PRAME GATAD2B CCND2 COX15 RAD51D
HNRNPA0 TMEM231 RARS2 COL8A1 TRIB1 ARHGAP19 PIANP VPS54 KRTCAP2 TMEM263 AHNAK MAPK9 ATP5F1C LTA4H VANGL1 TENT4A C15orf40 PHACTR2 LASP1 GMNN SMIM20 MEF2A ITGB1BP1 MRPS6 CTCF
NPTN SPATA24 FECH UTP11 ADI1 PDIA6 DEDD RPN2 VRK2 MLEC GABBR1 BLOC1S4 DKC1 PYGO2 MAPK14 SPIDR RBM6 NDC1 STX6 USP9X CAND1 KLHDC2 STX2 ROCK1 SMARCA5
AMOTL2 IDH1 GXYLT2 ATP5PD UGGT1 CHCHD4 COQ2 JADE3 RPL34 TMEM79 GTF3C2 RSRP1 TOMM70 NSD1 SCPEP1 OCIAD2 ALDH6A1 FBXO5 COX20 RNF115 TP53RK MPP3 NLRP2B HDAC1 TCF12
COX18 LMCD1 PIP4K2B PRPF38A TMEM256 NHSL2 MRPS17 BLOC1S6 DEAF1 PHTF1 MCU ARL5B DNAJC2 ADD1 ZMYND8 IQSEC1 KSR1 TMEM158 IWS1 SMAD5 TMEM161B AP3M2 GOLGA4 CLSTN1 BBX
PTPRF BAG2 KLHL2 SH3RF2 BET1 YWHAB PNO1 PARP2 TPST1 IL7R ACOT2 DEK POLR3K PTPN2 UAP1L1 MAP4K5 C1orf174 CHFR FZD9 ZXDB PRKD1 UBE2H CCDC142 SYNC SLC25A51
VDAC1 MPC1 BICD2 ORC5 AGK SLC15A4 GMPPB COA3 LSM5 ZNF875 PMEPA1 IFRD1 DKK3 FAN1 YWHAZ GLI3 PRPF4 TMEM80 DCBLD1 DONSON MGST1 RPS3A CCDC117 RAB18 RPL4
EDIL3 DHX33 DOCK7 REPS1 ZFR YES1 EP300 RELL1 STAG2 AMZ2 PPP3CA CDH2 ACOT4 EML4 NDC80 ZNF174 HUS1 NAE1 EPB41 NLRP4 CSTF2 DCTPP1 SLC29A2 REV1 TVP23C-CDRT4
SLC25A15 RPA3 MCF2L GLT8D1 CHIC2 SRI DAB2 SP3 DNAJC3 BCL2L13 WAPL NDST1 RABEP1 MLLT1 PPT1 BMS1 PAQR8 GSTT2 CDCA4 TTLL12 NCOA7 AGO3 ZNF207 KDM3B PHRF1
INPP5F ERN1 SNRPD3 PPP4R3B ACBD5 RAB3B XPO6 QTRT2 HEATR1 ZBED4 ASXL1 CALU TSPAN3 RAI1 CCT2 ANKRD13A NOP10 PLS3 ACOT1 MCUR1 SRPRA FLCN E2F6 PICALM MRPS7
SSBP2 FDFT1 PTPN11 VARS2 COX17 ZSCAN18 NOL11 MKRN2 RYBP LMAN2L ECPAS SLC9D1 KCNK1 BBIP1 LTV1 NDUFA7 CASP9 ABT1 NUF2 DYNLL2 HIPK1 DNM1L SCAF4 YTHDF3 N4BP2L2
GNS PSMB7 SEC14L2 MRPS18B IFT54 RRS1 TBCB SAP18 THRAP3 FNDC3B RAB2B SEPTIN2 NUDT21 KCTD9 MGST3 MTERF1 TMSB15C ATXN1L NUP188 KRABD4 SUOX LYPD6 KIF13A ACTR10 EVL
AQR TRIM39 NUP160 RHPN2 ALG2 ST13 SEC16A DCAF7 NACA2 ATP5PO UBE2Z PRKDC PEX19 JRK BRD7 FANCC NOL10 ACADM HSPA1B CKAP5 ZIK1 PSPC1 RPUSD2 RBM39 JUND
C9orf78 CREBL2 MUSK MOB1A ROCK2 GTPBP8 ATP5F1B PPP1R11 IARS2 CREG1 B2M EIF1AX LRRN1 EID2B CPT2 ETS2 AHCYL1 CALML4 NABP1 PEPD NPC2 STK25 PTPRM SPRED2 RNF103-CHMP3
NUDT16L1 NDRG3 RPS23 NCAPH DCTD KPNA1 TOR3A ZNF518B POLR2B TMEM14A TMPO KATNAL1 ERRFI1 C12orf76 EXOC7 ZDHHC7 PHF21A KIF23 ADAM19 FOXK1 RBM18 C19orf44 CCDC28A VBP1 ZNF286A
RINT1 MDN1 KCMF1 MNT TRIO NUP88 MOCS1 ARHGAP21 RASSF2 NR6A1 SUPT16H NIT1 BICD1 CLSPN CCNC NFKBIZ KPNB1 WNT5B CNOT6 SOX17 NUDT13 ELOVL5 YWHAG CDC50A HAUS2
SPARC FKBP3 DR1 CHD8 CSDE1 SUZ12 TBC1D22B RBM5 SLC12A6 SLC2A1 RAB8B MAP1LC3B2 CHURC1-FNTB ZNF467 RHOT1 TXNDC9 RBM26 FTO USP37 CDC42BPA GIGYF2 IP6K2 TYMS JPH4 RTL8A
HILPDA VDAC3 SENP6 BLZF1 ZNF627 RBM27 CASP6 SAAL1 SNX18 GPNMB WNT11 DUSP28 TBCA AMPH AGAP6 CDK14 TBL1X GKAP1 ADNP DPAGT1 NOL9 CHAMP1 DNAJC19 PMPCB BOD1L1
FAR1 SPAG9 ATP2A2 MAGEA11 MALSU1 HSD17B4 SLC39A11 TIMM21 GYG1 SEC23B ESYT2 USP3 COL5A1 SF3B5 WNT5A EEF1AKMT4 DENND4B RNF4 SEC13 COMT PPRC1 SHLD2 ARL5A PDHB FRMD8
FGF13 NAB1 ZCCHC14 APBB3 GPSM2 LMNB2 TRAM1 CDC25C GPR107 CCN2 MBLAC1 MRPL9 COMMD3-BMI1 RNASEH2B NCOA5 IFNAR2 SRSF8 FGFR1OP2 USP28 THAP6 YIPF6 AZIN2 MYO10 MPRIP OSBPL9
ERVK3-1 RIOK1 PSMC4 THAP11 DHRS7 CTDSPL2 TGFBRAP1 MLXIPL RNF139 PJA1 ADAR TAB2 HACD2 FDXACB1 PTCH1 FYTTD1 PIK3IP1 TMEM18 NAIF1 SLC30A7 SEPTIN11 SLC20A1 TMEM170A ZMAT3 COPS4
EIPR1 MAB21L4 MPND PRELID3B HJURP ARHGAP11A TNRC18 SFMBT1 RTRAF PDE7A USP25 MRI1 NFIL3 DSEL ENAH BRD3OS USP1 AAGAB NRF1 C18orf32 INTS14 ZCRB1 DDIT4 SMG7 CASP7
CCNB1 MLLT10 FUCA1 COX7C ZNF613 PRKCSH CS NDUFC2 HMGN2 SP6 RPL23 DNAJC24 IER2 ZNF22 G3BP2 ABCD3 TADA2A TMEM234 SFXN2 ZNF706 RPS15A EMC10 IMPDH2 TBL1XR1 ST6GALNAC6
ADSL CIRBP RPS6 SAMD8 ATP13A3 COL18A1 CHML ASXL2 GXYLT1 COPS3 TXNDC5 MRPL50 TTF1 CSRNP1 PHF19 NUP50 SEC23A AIMP2 TMEM43 RCC1 SMARCAD1 NECAP2 NRBF2 FANCL TTC8
ZNF7 PKIG ACTR5 LSM6 PHLPP2 TEPSIN ATP6V1G1 EMC8 KIFC1 MYO19 DEPDC1 SMAD6 SMARCA1 THOC3 STARD8 VEGFA CUTC SMARCD1 PRKAB2 C9orf40 FAM222B KCTD3 PACC1 CFH SH3KBP1
MSH2 TECPR1 SYAP1 RNF217 STX1A NOMO2 TTLL10 TRIAP1 STARD4 DNAJC8 PLAGL1 MED14 IPO5 PIK3R4 BCL7B MYT1 SLX4 SIK3 BTBD1 HERC1 CDC45 PPM1A JUN GFM1 RNF168
USO1 EXOSC10 SMC5 PCGF3 URB2 FZD6 TMCO1 POGLUT1 CENPU CXADR CCBE1 COQ3 TINF2 ABCC4 APOLD1 MEX3A TSC22D3 ATP8B2 KDELR3 CNBD2 API5 CHMP4C IGSF3 MEX3C SRP19
HAPLN1 DHRS4L2 TRA2A GLO1 CCDC47 MRPL45 FBN2 DDIAS TMEM185B RAB29 ABCB7 POLR3C PSMD6 SPAST ARHGEF35 NCBP3 PIMREG ZDHHC6 PDXK GORASP1 SNAPC5 MDH2 PDE8A KXD1 ADAMTS6
TSLIG3B MAU2 MT1X PPP3CB CREM IL31RA SCAF11 NEDD4 TNRC6A MRPS10 MIS12 UBE2T COXFA4 HINFP MGME1 SEC23IP PIM3 ARHGEF19 NANOS1 ARL6IP6 RIC1 ADARB1 UQCRC2 ZNF227 CD2AP
PIKFYVE BMP5 MYRF MLH3 SEPTIN10 DCAF5 RAD51C MBTPS1 TIGD6 GLIS2 CRLS1 COMMD2 DOCK1 TNNC1 RALGAPB CLINT1 CHAC2 PSMA5 NFASC NCS1 AMFR GNE MCM4 FLRT2 AP4E1
NSA2 SLC35B2 DNAJC9 RIPOR2 CPPED1 PER3 TMEM225B PNMA1 MED7 EIF2B4 SPTBN1 TFAM ARHGEF2 ERCC6L C1orf53 ITFG2 PDPK1 EEF1B2 PCNP TFCP2 FCMR PBX3 ZNF26 USP24 L1CAM
WBP1L POLR2M TMEM167B CCNF NAGA TEX2 DNAJB1 HNRNPA3 RAB3GAP1 SMAD2 SORT1 IFT88 CLPB EPS15 EEF2KMT TNKS2 BRD2 ZNF24 EI24 SYTL4 NPIPB5 C2orf42 HERC2 IAH1 HSPH1
GANC CHRNB1 AKR7A2 NDUFC2-KCTD14 DHDDS C8orf82 ING1 ZNF211 TIMM17A AKAP10 PRRC2B WLS CMTM3 S100A11 MIDN GOLGB1 RBM3 DGCR2 TRAPPC10 CSTF1 TIGD1 ZMPSTE24 LARS2 PUS1 SERINC1
TMEM38B SLC25A22 ULK1 INTS2 UBASH3B MIER2 VPS36 DDX41 YWHAE HIPK2 SC5D MUC3B TM4SF1 COL27A1 DPP8 SERPINE1 HYLS1 GNL3 POFUT4 MON1B MRS2 DNAJC1 SSTR2 IFNGR1 CCNYL1
TIFA VGLL4 NSMCE3 ZDHHC11 WASHC2C C1orf21 CCSER2 ERC1 CCDC90B OXSM WNT10A NR1D2 LDB2 SLC7A2 EXOSC3 FANCD2 SEPHS1 PIGV RHEB TAF9B ZNF580 KIZ COLEC12 ANP32E SPTSSA
SYT12 ALPP RPP40 ZNF778 BCLAF1 STK24 SNTB2 OSER1 ZNF528 LAPTM4B ESD TIMMDC1 ITM2B CHSY1 CEP78 POLR3A LRRC59 LONP1 CHCHD3 DYRK3 BANP SLTM LRRC1 RAPGEF2 DCPH1
KDELR2 IDH3A CDK6 AP3M1 DHFR ARFGEF3 RNF38 CBLL1 SF3B4 PSMD10 RWDD2B KLHDC8B PIGS XPC ANXA10 NUP155 TMPRSS4 CD109 ACVR1 RALGPS2 ARAF GLOD4 KLHL23 MRTFB MRPL39
DZIP1 RPP14 CBR1 NIF3L1 B4GALT5 SALL2 SBF2 HSPE1 RABL3 RAD54L2 ADAT1 EIF1B ARF1 EFR3A NAA40 ANAPC13 CDK9 F2R PHF12 TLCD2 CERS2 ARHGAP5 WASL NDUFB6 ZMYM5
SLFN12 PHF21B ICE1 CLNS1A TIGD2 CC2D1B HAT1 ANKRD17 COQ10B SH2D5 VOPP1 COA7 SUCO MED30 RECK SAP30L PTGR1 METTL14 PRDX1 USP15 TNRC6B SLC71A1 OGG1 ZNF275 COL12A1
PDE12 VAMP7 SS18 TUSC3 RBM15 PPP1R15B WDFY3 TIMM29 SLC25A13 SPA17 FAM111B URB1 NAA16 SS18L2 EIF2B2 PPP2R2C ZBED3 IL13RA1 ATP2B4 TRERF1 AGFG1 TGFBR1 ACBD7 MSH6 SAFB
CRNKL1 SLC7A6 KHNYN NRG1 RNF111 PLCXD1 FSAF1 CYB561 ABCD4 ADIPOR1 PSMD11 IL6ST COPZ1 HADHB TRIM33 PIK3C2A KRABD3 ZNF260 AFAP1L1 TCERG1 CUL3 G2E3 WDR36 NSMCE4A UNC13B
RPL10A DLGAP5 SCOC ZFAND2A TRAF3 CAMSAP1 AAR2 METTL17 BOLA3 GLTP CGGBP1 FLNB RPRD1A FAM216A ELMO3 DGKH CRYZL1 CENPV PHF23 CBFB PRCC MRPL34 TRAPPC4 LMTK2 ARMH4
EXOSC6 PARD6G BAG5 RPS13 ARCN1 PDCL PHF3 MBD4 C9orf72 PSD3 SRSF5 REXO2 GOLGA2 FARSB TMEM268 ATF7 EXOC3 TMED2 CAPZA2 ARMCX2 OVCA2 SRD5A3 MTFMT ZNF263 ID2
TMEM11 C2CD2L PHYKPL SEPTIN6 UBE4A PARP14 KTI12 RCAN1 WBP4 SUV39H2 CORO2A ZSWIM4 LACTB FBXW7 CD46 NBPF15 ABHD17B SREK1 CCN3 SNRNP48 ZNF33B NSMAF MAGOHB RPL12 INSIG1
SPATA2 ZNF687 JKAMP TYW2 GSTA4 BCORL1 TCHP ZNHIT3 CDYL DEPDC1B NUP153 ZNF280D ZNF507 TUBB4A SLC37A3 MPPE1 TXNDC17 HNMT DDX3X FASTKD3 SCFD2 OXCT1 KHDC4 MTF2 PTBP2
C2CD3 LYSMD2 HMGXB4 CLASP2 SUCLG2 EFTUD2 MYCBP2 N4BP1 USP13 CRTAP SSR1 SOCS5 BBS7 BTG1 ASPH NPEPPS UTRN ARHGAP24 TMEM179B AJUBA CHMP5 SATB2 EPB41L4B PCBD1 CDK7
FARP2 CDC27 CMIP ACTL6A L3HYPDH GTF2IRD1 NPIPA2 PIR BMP2K SHOC1 SECISBP2 PRPSAP1 TMEM141 GRB10 HSDL2 ASCC3 NDUFAF8 WDR3 MCCC1 TRAPPC11 SPINDOC HTATSF1 NUMB PNKP UCK2
BRD3 ANKIB1 CRACR2A SYNPO DROSHA TCEAL8 CEP57 MAPK8 EIF4EBP2 RETREG2 DDX39B TCEAL9 C8orf33 ATP23 ZBTB3 PRMT5 ARL6IP5 LAMTOR3 CGRRF1 SYNJ2 CARD19 ZNF134 ADGRG1 ZHX1 BRD4
PROSER2 NCKAP5L EIF4E SEPTIN7 ZNF529 NMNAT1 GDNF NUDT15 ZC3H7A PPP4C DCUN1D4 APPL2 KPNA3 PAICS SLC25A17 ACTR2 SMCR8 RABEP2 MAP2K4 USP14 NDUFC1 ITM2C ZC3H11A ETNK1 IFI16
NAA25 YEATS2 ACO2 PPP2R5A NAXD ATP6V0C ZFP82 PDIA3 TTYH3 EMP1 PLSCR1 COPA MMACHC ZSCAN9 MYO6 MTHFSD NME2 NCOA4 EIF2S3 OGDHL FLYWCH2 DCLRE1B RFC3 TOP2B SFT2D2
LRRC8A MMP16 RPS8 VGLL2 VIRMA SDHA RPRD2 SACM1L DSG2 SEC31A EPS15L1 DDI2 ZNF480 ZBTB39 AK2 GPR180 ANO6 PFN1 AGO1 ATP6V1C1 RAB27A SERTAD3 NSF RPF2 TEX30
PPM1K CAV2 ZDHHC13 ELL PRPF18 DHFR2 NUBP2 FIGN C8orf76 MGST2 LYAR C1orf56 KLF11 ZC3H12A TEX261 TANK ERLIN2 SEC11C HLA-C ZDHHC20 TMED7 CTSV FBXO8 FBXO28 RHOU
FRYL ATAD2 GPATCH8 TUBB6 SLC25A36 C2orf68 AQP11 GANAB FAM185A DNAAF5 HMG20A TACC3 SUMO1 HPRT1 EGFLAM ACOX3 MTPAP ATP5MC2 SLC30A1 SERP1 GEMIN5 PNMA2 FKBP4 MRPL21 CENPVL3
ZNF599 NUP42 CNPY4 BAG3 ZFP62 GAN FKBP1C GABARAP MRPL43 UBLCP1 MTRR HSF2 SELENOT ABHD16A DFFA BKGD E2F8 IFT20 P4HA2 DYNLL1 NCBP2AS2 CDCA7 TRIM62 SNRPE EDRF1
PLK4 DIP2A EYA3 SLC43A2 DPEP2 ANKRD44 TRAK1 HDAC8 TRIM37 EXOSC8 MAX ZNF114 LGALSL ZNF568 USP40 AGPAT4 RXYLT1 VHL ZFAND1 SLK SP2 PLXNA3 RPN1 KLHL29 REEP3
BCL7A DCUN1D5 C5orf15 UCHL3 GSR GINS1 OSGIN2 PRR11 UTP25 AXIN2 ASPHD2 CHORDC1 SEC63 SYNGAP1 MYO7A TNFRSF1A TRIM23 SNRPB2 ZNF830 PIP4P2 NEK10 PSMB3 CSTA POFUT1 CYBRD1
ELF2 BCAT1 BAZ1B EVI5 TCEA1 MED10 MCAM EHD3 NTPCR ZSCAN29 OTUD7B CA12 MID1IP1 TMEM135 GRID1 ZNF121 GLCE DTD1 FAM81A YPEL5 ZCCHC2 PLPP6 SUGT1 PRDM15 ZNF84
NEFL TUFT1 ZNF548 POC5 METAP1 SPAG5 ALDH18A1 ABCC5 PSMG2 RGCC GALNT18 ZNF684 ZNF771 ELOA KLHL13 SEC24A SNIP1 XIAP MED6 SOS2 BLOC1S5 PHACTR4 TRAPPC6B ARMCX3 TRMT61B
ATP6V1E1 ASH2L PLSCR3 TEF SOS1 UCHL5 CYTH1 POLR3G ZNF608 GPX7 GRK5 MEF2B ALMS1 DMPK ZNHIT6 PRRC1 CDIPT ETV3 MUS81 PRRC2C RLF DGKD ANKRD33B RNF130 MRPL47
CDC7 GRAMD4 PPIL4 METTL9 SNX19 RIOX1 MAPK6 LARGE1 HEBP1 DOCK5 PRPF38B SCLT1 WDHD1 CCDC88A PPP2R2A OLA1 TMEM255A PCTP C1GALT1 LSM4 DSCAM SERAC1 SON CCDC66 ASF1A
LBHD1 TMEM243 VIPAS39 WIZ PANK3 FUT8 LPIN2 ATP13A1 NFATC2 TTC3 RBBP8 NAA50 ANGEL2 SLC35F2 KIF1B RNF181 AKT1 MLLT11 ABHD13 SH3RF3 STRN4 ELP2 RAMP2 PTGIS FOXA2
RXRA CHMP2A ZBTB44 RBMS1 NIT2 SEC24B TIGD3 TMEM147 NGLY1 ZBTB2 SRXN1 COMMD10 RGPD1 CDC5L REPIN1 TIMELESS TASOR HSD17B11 FASTKD2 INTS10 PVALB CBY1 PHLDB2 KIF18A NOTCH2
CLCC1 WDR91 TRIM66 TMBIM4 PRPF6 MMD SNRPD2 TAPT1 SGMS1 KIAA1217 MAMSTR FNBP1L VPS11 PLEKHB2 CNST CYP51A1 WSB1 SARNP BROX SNAP29 CATSPERH CPE NMT2 NDEL1 DRC8
RERE TRIP11 CMSS1 ZNF654 ZBTB24 DAD1 SLC23A1 ENTPD5 DIPK1A TIGD5 GNL2 HMGN1 TXNL4A LYSMD3 TOPORS KAT8 RSPRY1 MIS18BP1 PPIF AK4 PSMD14 PRXL2C PMF1-BGLAP ZNF16 UBA6
TBCC LMO7 KIAA1143 LOX BPNT1 HOXA9 ZNF618 LSM14B MAK16 YRDC GOSR1 MON2 MOB4 KIF9 BORA TMEM254 COX4I1 COPRS RHOQ ACOT13 AK3 FCSK ALYREF MAP7D3 RNF121
SSB MIER1 UNC119B IFT46 SLC25A40 MYPOP ASB1 MED27 UNG NUDCD2 RNF20 NUDCD1 OSGEPL1 LMBR1L GCNT1 COPB1 WNK1 CCDC136 ERMARD UBE3B HIGD1A RBL2 MRPS30 BORCS5 ARHGAP12
STK4 DHX32 MTAP TRIR TOMM34 MTX3 MTMR1 RIC3 SLC35D4 BRIP1 ZNF512 KCTD5 DDX20 TYW5 SNAPC3 ARFIP1 GGH PRELID1 CUL5 PDCD4 CDAN1 AGL PEX26 COX7A2L CNEP1R1
MINPP1 LZTFL1 SLC35F5 NAPG ZNF565 CDKN1C GDI2 NFE2L2 EOGT GBA2 RFX5 GOLGA7 FER KAT5 CCDC122 SMIM13 TRDMT1 ANKS1A TMED5 VKORC1 AIDA LZTR1 DDX28 TPM3 SLAIN2
NF1 HAUS4 MCM5 CNNM3 FKBP9 UBE2Q2 DMAC2L CEP350 APPL1 GPRASP2 VPS13B GZF1 ATP6AP2 SAP30 LNP1 BTBD3 MINDY3 JMJD1C C3orf62 NOB1 CSTF2T FRS2 ZNF605 CDC73 AKAP8
DBT RACGAP1 CXXC5 VWA8 MRPL3 CRAMP1 DMTN ZNF404 SH3D19 WASF2 GSE1 HEBP2 MOSMO CASK RNF227 CTSC DNAJB14 ZNF45 CHMP4B CASP8 MFHAS1 MAP2K1 MYO5A SMG1 GINS4
RMI2 TMEM8B XRCC5 GPR137C CALM3 NCOA6 CDK19 WASHC3 ARL4C ERI1 LDLRAD4 HOXA7 SLC35A1 VPS50 EXOC6 ZNF140 NAA20 TMBIM1 SIX4 DDX19A HSP90B1 LRRC41 XAGE5 GLI2 TERF2IP
PCDHB16 MAGEA6 FAM193A COTL1 OSCP1 ZNF544 ZKSCAN1 MRPL13

Link: https://pubchem.ncbi.nlm.nih.gov/compound/60871
